# LJP008 MCF7 24H-(+)-JQ1-10

Organism: Homo sapiens
Source: Enrichr library LINCS L1000 Chem Pert
Set type: genes differentially expressed after treatment with a drug or compound
Resource: https://clue.io/

Up-regulated or higher (128):
- FAM117A (family with sequence similarity 117 member A)
- PLIN2 (perilipin 2)
- UBR4 (ubiquitin protein ligase E3 component n-recognin 4)
- CASP7 (caspase 7)
- ADGRG2 (adhesion G protein-coupled receptor G2)
- MAPRE2 (microtubule associated protein RP/EB family member 2)
- MYLIP (myosin regulatory light chain interacting protein)
- COLEC12 (collectin subfamily member 12)
- PHF20 (PHD finger protein 20)
- GLG1 (golgi glycoprotein 1)
- H2BC5 (H2B clustered histone 5)
- H2BC8 (H2B clustered histone 8)
- CYP1B1 (cytochrome P450 family 1 subfamily B member 1)
- NEBL (nebulette)
- ABCC5 (ATP binding cassette subfamily C member 5)
- PIP5K1B (phosphatidylinositol-4-phosphate 5-kinase type 1 beta)
- MSX1 (msh homeobox 1)
- TUFT1 (tuftelin 1)
- YPEL5 (yippee like 5)
- SAT1 (spermidine/spermine N1-acetyltransferase 1)
- RNF114 (ring finger protein 114)
- TOMM34 (translocase of outer mitochondrial membrane 34)
- CAP1 (cyclase associated actin cytoskeleton regulatory protein 1)
- H2BC21 (H2B clustered histone 21)
- CD46 (CD46 molecule)
- KIF5C (kinesin family member 5C)
- FABP4 (fatty acid binding protein 4)
- COL4A6 (collagen type IV alpha 6 chain)
- VWA5A (von Willebrand factor A domain containing 5A)
- SMAD3 (SMAD family member 3)
- STOM (stomatin)
- CTSL (cathepsin L)
- VCL (vinculin)
- GSN (gelsolin)
- ITGB1 (integrin subunit beta 1)
- GALC (galactosylceramidase)
- WDR7 (WD repeat domain 7)
- EZR (ezrin)
- CKB (creatine kinase B)
- ADAM10 (ADAM metallopeptidase domain 10)
- MME (membrane metalloendopeptidase)
- CEMIP2 (cell migration inducing hyaluronidase 2)
- CYP1A1 (cytochrome P450 family 1 subfamily A member 1)
- FUCA1 (alpha-L-fucosidase 1)
- CLU (clusterin)
- SQSTM1 (sequestosome 1)
- NLRP2 (NLR family pyrin domain containing 2)
- CRIP1 (cysteine rich protein 1)
- SERPINI1 (serpin family I member 1)
- H3C10 (H3 clustered histone 10)
- CITED2 (Cbp/p300 interacting transactivator with ED-rich tail 2)
- WASHC4 (WASH complex subunit 4)
- CIRBP (cold inducible RNA binding protein)
- ACTN1 (actinin alpha 1)
- IFI27 (interferon alpha inducible protein 27)
- HILPDA (hypoxia inducible lipid droplet associated)
- PRKCB (protein kinase C beta)
- ASMTL (acetylserotonin O-methyltransferase like)
- SCPEP1 (serine carboxypeptidase 1)
- HEXIM1 (HEXIM P-TEFb complex subunit 1)
- H2BC4 (H2B clustered histone 4)
- SLC12A2 (solute carrier family 12 member 2)
- GCLC (glutamate-cysteine ligase catalytic subunit)
- PSAP (prosaposin)
- TOX3 (TOX high mobility group box family member 3)
- GATA3 (GATA binding protein 3)
- GRN (granulin precursor)
- BRD4 (bromodomain containing 4)
- CD24 (CD24 molecule)
- NQO1 (NAD(P)H quinone dehydrogenase 1)
- ABCC10 (ATP binding cassette subfamily C member 10)
- RRAGC (Ras related GTP binding C)
- LPIN1 (lipin 1)
- H2AC8 (H2A clustered histone 8)
- LUC7L3 (LUC7 like 3 pre-mRNA splicing factor)
- RGCC (regulator of cell cycle)
- KDM3A (lysine demethylase 3A)
- PRKAR2B (protein kinase cAMP-dependent type II regulatory subunit beta)
- AKAP8L (A-kinase anchoring protein 8 like)
- TXNIP (thioredoxin interacting protein)
- BTG2 (BTG anti-proliferation factor 2)
- UBR5 (ubiquitin protein ligase E3 component n-recognin 5)
- NT5E (5'-nucleotidase ecto)
- HES1 (hes family bHLH transcription factor 1)
- H4C8 (H4 clustered histone 8)
- PPP3CA (protein phosphatase 3 catalytic subunit alpha)
- H1-2 (H1.2 linker histone, cluster member)
- GLRX (glutaredoxin)
- SNX2 (sorting nexin 2)
- STK38 (serine/threonine kinase 38)
- TXNRD1 (thioredoxin reductase 1)
- LRPAP1 (LDL receptor related protein associated protein 1)
- THOC2 (THO complex subunit 2)
- PAPSS1 (3'-phosphoadenosine 5'-phosphosulfate synthase 1)
- SERINC3 (serine incorporator 3)
- OGA (O-GlcNAcase)
- MAN2A1 (mannosidase alpha class 2A member 1)
- IFI6 (interferon alpha inducible protein 6)
- TBC1D8 (TBC1 domain family member 8)
- BTG1 (BTG anti-proliferation factor 1)
- RARRES1 (retinoic acid receptor responder 1)
- H2AC6 (H2A clustered histone 6)
- TAX1BP1 (Tax1 binding protein 1)
- BEX1 (brain expressed X-linked 1)
- ALDOC (aldolase, fructose-bisphosphate C)
- CCL5 (C-C motif chemokine ligand 5)
- TGFBR3 (transforming growth factor beta receptor 3)
- ERMP1 (endoplasmic reticulum metallopeptidase 1)
- ITGA6 (integrin subunit alpha 6)
- SELENOP (selenoprotein P)
- NEU1 (neuraminidase 1)
- AAMDC (adipogenesis associated Mth938 domain containing)
- TRAPPC6A (trafficking protein particle complex subunit 6A)
- ALDOA (aldolase, fructose-bisphosphate A)
- PNMA1 (PNMA family member 1)
- HLA-G (major histocompatibility complex, class I, G)
- ENAH (ENAH actin regulator)
- PIK3R3 (phosphoinositide-3-kinase regulatory subunit 3)
- DAB2 (DAB adaptor protein 2)
- PDCD4 (programmed cell death 4)
- STXBP1 (syntaxin binding protein 1)
- ADM (adrenomedullin)
- RCOR1 (REST corepressor 1)
- LGMN (legumain)
- CTR9 (CTR9 component of Paf1/RNA polymerase II complex)
- TNS1 (tensin 1)
- PTCH1 (patched 1)
- JPT1 (Jupiter microtubule associated homolog 1)

Down-regulated or lower (123):
COPS7A MAD2L1 MELK GTF3A PCLAF ELOVL2 VOPP1 TLE5 NT5DC2 MPPED2 UBE2C PRSS2 POLE2 NRIP1 PRSS23 PDLIM1 DEPTOR INHBA TFF1 MUC16 PKP1 ANK3 DBF4 NIBAN1 GRWD1
ICAM3 NUP62 S100A6 CDCA4 MCM5 IGHM TSPAN6 RAD51AP1 ATF1 TMEM176B TMEM176A MREG BCL2 TM4SF1 RFC3 SORBS3 RBP1 PIGB GAS2 GUCY1B1 BDH1 INPP4B GSTO1 TFPI2 SNX10
ECT2 IER3 PACSIN3 EXOSC8 PBK NME4 CREB3L1 ELOVL6 MAFF SEC22B NR1H2 ESR1 SLC4A4 GINS1 MTHFD1 SPC25 PSMA2 ARL1 SHCBP1 TAGLN2 SLC27A2 CALML3 SPON1 IRS2 ANPEP
CDC45 CCNA2 TOP2A PTN SLC1A3 PDLIM2 NDFIP1 XBP1 DNAJC15 DSCC1 GINS2 TMEM109 MAGOHB SERPINA1 IFRD2 TFF3 PLAT PYCR1 SLC25A14 TUBB MATN2 SPRY2 PAIP1 FHL2 NREP
MSLN ABLIM1 MECOM LOX TNS3 SYNGR2 RAP1GAP RAD51 S100A2 LSM5 SUV39H1 PLEKHJ1 SPDEF PLS1 CNN3 SERPINA6 DTL B3GNT1 CCL19 UGT2B28 NETO2 CCN1 NMU
